Set: CDC7 knockdown 96h HA1E
Species: Homo sapiens
Database: Enrichr library L1000 Kinase and GPCR Perturbations
Set type: genes differentially expressed after knockdown, knockout, mutation or overexpression of the named gene
Resource: https://clue.io/

Up-regulated or higher (300):
FGF23, LOC100134713, FAM76A, ADCY10, DLK2, RPS4X, NCBP1, ZNF280B, DHX34, NOX3, NACA, PDCD1, H4C8, TBX10, ADAMTS13, RPS24, EFR3B, IFT54, EXTL1, MAFK, DIO2, LRRC14, F2RL3, EEF1A1, ZKSCAN8,
IL21, NR6A1, LOC157562, CIB2, TAFAZZIN, FAM120C, GABRG3, KRTAP5-8, GMEB2, TMLHE, RPL7, EFCAB6, SOAT2, LOXL3, DCHS2, ZC3H7B, TPT1, ZNRF4, ULBP1, AVPR1B, RHO, RPL28, LOC100507164, KIAA1654, URB1,
FCGR1A, RUNX2, RPS3A, S100G, ATP7A, CACNA2D1, DNAJB14, RPS29, PPP4R2, ZC3H11A, YY2, FAM66D, SENP5, PKD2L1, RPS28, ST20, EPHA5, TAS2R14, RPS5, DNAAF8, BTRC, VAV3, RRP8, ECE1, ARL15,
PTPN21, MRM1, HAP1, PDCD11, GPR75, POM121L2, JPH2, GLP1R, CRIP1, RPL5, MTMR8, SP4, RPL18, ZNF480, VPS54, RAB35, TMEM212, LOC100507009, RPS18, GNL3LP1, RPL17, RPS10, KCNH4, THPO, SLC26A1,
RPL37, HIC2, CHRNA4, EDA2R, SERPINA10, GOSR2, EGFR, RBPJL, SMNDC1, BTN2A3P, TIMM17A, ERN1, CIITA, PTRH2, PLCB2, TBC1D22B, SPAG11A, HRH2, SLC66A1, CSF2, CHRNB2, OSBPL10, KRT19P2, MECP2, OR52A1,
KCNA10, SLC5A7, SLC6A11, PCDHA2, SCNN1G, SLC6A2, TBX19, HSD17B3, ACKR5, ZSCAN12, DOCK6, IL22, DOCK9, ZC2HC1C, AMELX, THUMPD2, H1-6, KANSL3, ZFHX2, TSHZ2, PPEF1, THRA, PIGB, PPP2R1B, TLX2,
PRLH, REEP2, SLC39A9, KIR3DX1, GPR45, NEU2, DCAF13, HEXA-AS1, LPAL2, FSCN2, ZNF471, GPR50, CST8, SUPT20H, SLC12A4, TUB, ASIC2, RPL35A, FRMD8, USP46, APC, RBMS2, GAN, DRD2, CNR2,
RPL13A, FEM1B, RSPH6A, ID2B, RPS23, CDK3, H2BC15, NUCLEOLIN, ZNF614, GSTT4, GJA9, MAPK4, OR12D2, DNAH7, OSBPL7, MFAP3, DCLK2, LPCAT3, SPN, AZGP1P1, AOC4P, GEMIN7, RPL30, ABO, PDE3A,
KLHL23, NPHP1, AFF4, MTCL2, SCAND2P, ENTPD7, FLJ13224, LOC100131510, RPS3, ACOX1, HNF4A, ZFX, RPL6, MASP1, TEX28, LRP2BP, DRICH1, MBL1P, SLC7A4, KIF25, RPL3, H2BC3, PCDHA9, TCL6, LOC100130741,
SYN3, TNXB, SPTLC3, ZNF384, NEU3, MAN1A2, LMX1B, KCNK10, CDK13, ASCL3, TREX2, DRC3, SIRPB1, EIF2B5, STRN, SLC66A3, PTPN11, F2RL2, KCNC3, SCN10A, MATCAP2, TNFRSF10D, RHBG, SLC16A8, SLC4A5,
RPS27, DIS3, CCDC40, VCPIP1, MCFD2, CEACAM4, RPL9, CAPN11, ERCC4, TLL1, PVR, IL17A, CRHR2, MTNR1A, RPL39, FAM204A, ZSCAN2, TMEM143, INSRR, EEF1G, AVPR2, NOS1, RPS6, ARR3, CYP2D6,
RPS13, CT55, PLEKHA8P1, GDNF, UBIAD1, EPB41L4A-DT, KIR2DS1, BTNL2, AFG2B, PTGS2, HYDIN, HERC2P3, LRRC36, LENEP, NECTIN1, HNRNPC, ALOXE3, TIAL1, PRDM16, RPL10, ETV3, SMPD3, MRPS12, CACNA1G, HNRNPK

Down-regulated or lower (300):
GIN1, RXRA, CEP250, TIMELESS, SNX27, TADA3, MMP19, PRKCG, TMEM53, HTR1B, C11orf68, POU3F1, TUBB6, CHAF1B, TRMT1L, TBX21, CROT, SNX2, SAP130, BLVRA, DVL2, DPEP2, ZKSCAN7, S1PR2, PSMC3IP,
ACTN3, ZNF79, HTR1D, DYRK1B, ALOX15, ATXN10, CINP, CENPI, ADAM20, MYEF2, SLC2A4, CENPO, GLRA1, RGS12, OR10C1, ABHD8, RPL3L, PATZ1, CEP72, TBC1D22A, NECAB2, TRDN, BMP3, GLE1, DDO,
SLC19A4P, N4BP3, ASIC4, IDUA, SLC6A5, MAP2K2, GPR173, CEP135, FHOD1, FCN2, RBM4B, FAABTP, HIP1R, OTOF, EPS15, ZNF771, C13ORF41, R3HDM1, PPIEL, RAD51, MPIG6B, COLQ, GTF2E1, DEPDC5, OXCT2,
DRD4, POT1, RGS14, OR10H2, COQ8A, MRPL41, EIF5B, MUTYH, SARDH, PDK2, PITX3, CRYZL1, ZMYM4, CAMK4, PDXK, RASGRP2, CCDC85B, LOC100287590, GNAT1, FKBP8, RRAGB, LIMK1, ASIC3, TFIP11, KRI1,
POU3F3, CRLF2, DCAF15, TPSD1, EDA, MYF6, SP140, NPPA, DDX47, RAD51D, ZNF208, AUNIP, SNTG2, HOXB8, ZBP1, CCHCR1, STAG1, ZNF132, LDB3, TAOK2, ERAL1, MGAT5, GIPR, STXBP5L, IGHG1,
ABCD1, KDM4B, BMP10, WNT6, CFAP46, APOBEC2, ZNF205-AS1, MC3R, DOP1B, CNTLN, RNF41, MTSS2, KLK15, DPH5, TXNDC9, ANKRD2, HOXD3, CDKN2A-AS1, LINC00474, VPS37A, UCP3, OR1F2P, TOP3A, CDC25C, VWA7,
PLEKHH3, RNASEH2A, SLC25A23, RAD54B, GALE, FAM86C1P, GRTP1, ALG12, TAF6, CASP8AP2, MOS, LMF2, MCM4, MAP2K5, OR7A17, TTC38, SLIT1, TADA2A, FASTK, GTSE1, VAC14, CASQ1, ZBTB7A, DNAJB5, KDM4D,
KRT37, TNPO3, ELAC1, XRCC1, NCAPH, CYREN, EXOG, TACR1, CAND2, GPR132, CZIB, H2AC4, TRIP11, NAGA, TAAR2, DYRK1A, FANCG, PYGM, NUDT7, SNTA1, HDAC6, KCNA5, CACNA1I, SGF29, HECTD3,
MSI1, GABARAPL3, CATSPERG, MED16, CRBN, EXOC6B, ZNF37BP, SYNE1, LOC100131532, SFSWAP, PIK3R5, KNTC1, KCNMB2, LARGE1, CLCN4, CARM1, MIS18A, RBL1, STX4, PPY2P, PPIL6, OR7A10, KLHL22, ALX3, DENND4B,
HERC3, DENND4C, NENF, PLGRKT, IRF5, RMND5B, KEAP1, HDLBP, ETV2, BRME1, FRS3, MCM7, NCAPH2, PPP1R3A, INKA2, RFC2, TCF3, BRCA1, LRAT, GTF2IRD1, FOXN1, SNRNP35, GEMIN2, TNK2, CD226,
SPC25, XRCC3, GLOD4, ADAMTSL2, PCDHGC3, C14orf93, LIN7B, MEGF6, RNF31, SETDB1, HLCS, USP39, EFNA5, SKA1, C3orf36, TTC12, NMRK2, MLH3, ABCB8, TNFSF11, SART1, ACADS, FBXL8, CPSF1, ZKSCAN3,
NIN, COX5B, EFCAB11, CCDC134, ZBTB48, FGF16, GOSR1, WASHC4, RHEB, IFFO1, SEC22A, SCRT1, INPP4A, TP53TG1, LY9, ENTPD2, CAMKK2, DENND6B, CREBL2, WDHD1, CPT2, TREM1, OPRL1, DGLUCY, MYH6
